Set: CRCGN011_HEPG2_24H:D16
Species: Homo sapiens
Database: Harmonizome dataset Carcinogenome Chemical Perturbation Carcinogenicity Signatures
Description: geranyl acetate 4.95 um perturbation at 24 h in HEPG2 (Carcinogenome)
Set type: small molecule perturbation
Association: gene-small molecule perturbation associations by differential expression of gene following small molecule perturbation
Measurement: gene expression by L1000 assay

Increased expression (56):
- E2F2 (E2F transcription factor 2)
- NUDT9 (nudix hydrolase 9)
- GSTZ1 (glutathione S-transferase zeta 1)
- PNKP (polynucleotide kinase 3'-phosphatase)
- MSRA (methionine sulfoxide reductase A)
- SQOR (sulfide quinone oxidoreductase)
- INTS3 (integrator complex subunit 3)
- MYLK (myosin light chain kinase)
- MNAT1 (MNAT1 component of CDK activating kinase)
- PPARG (peroxisome proliferator activated receptor gamma)
- UBQLN2 (ubiquilin 2)
- STK10 (serine/threonine kinase 10)
- TLR4 (toll like receptor 4)
- HERC6 (HECT and RLD domain containing E3 ubiquitin protein ligase family member 6)
- GNAI1 (G protein subunit alpha i1)
- LOC122526780 (uncharacterized LOC122526780)
- ABCF1 (ATP binding cassette subfamily F member 1)
- JADE2 (jade family PHD finger 2)
- PSMG2 (proteasome assembly chaperone 2)
- OAS2 (2'-5'-oligoadenylate synthetase 2)
- ILK (integrin linked kinase)
- TNFSF18 (TNF superfamily member 18)
- IFIT1 (interferon induced protein with tetratricopeptide repeats 1)
- COQ8A (coenzyme Q8A)
- EVL (Enah/Vasp-like)
- GLRB (glycine receptor beta)
- HAVCR1 (hepatitis A virus cellular receptor 1)
- ACP6 (acid phosphatase 6, lysophosphatidic)
- NELFE (negative elongation factor complex member E)
- FOXA2 (forkhead box A2)
- GPATCH8 (G-patch domain containing 8)
- SEH1L (SEH1 like nucleoporin)
- PCBD1 (pterin-4 alpha-carbinolamine dehydratase 1)
- HEMK2 (HemK methyltransferase 2, ETF1 glutamine and histone H4 lysine)
- ABT1 (activator of basal transcription 1)
- RGL2 (ral guanine nucleotide dissociation stimulator like 2)
- CYP39A1 (cytochrome P450 family 39 subfamily A member 1)
- IFIT2 (interferon induced protein with tetratricopeptide repeats 2)
- GSTK1 (glutathione S-transferase kappa 1)
- MTCH1 (mitochondrial carrier 1)
- MRPL9 (mitochondrial ribosomal protein L9)
- MMP8 (matrix metallopeptidase 8)
- BAG6 (BAG cochaperone 6)
- PZP (PZP alpha-2-macroglobulin like)
- VLDLR (very low density lipoprotein receptor)
- NDUFA3 (NADH:ubiquinone oxidoreductase subunit A3)
- ADAR (adenosine deaminase RNA specific)
- OASL (2'-5'-oligoadenylate synthetase like)
- IFI35 (interferon induced protein 35)
- CMTR1 (cap methyltransferase 1)
- HKDC1 (hexokinase domain containing 1)
- TMEM101 (transmembrane protein 101)
- TIMM9 (translocase of inner mitochondrial membrane 9)
- TAC3 (tachykinin precursor 3)
- IMPDH2 (inosine monophosphate dehydrogenase 2)
- BZW2 (basic leucine zipper and W2 domains 2)

Decreased expression (43):
HMGCS1, CCNB2, COG7, CNDP2, RPS4Y1, NT5DC2, TIPARP, CDKN1B, ACOT9, IARS2, ATP6V1D, PCNA, DDX3Y, RNF167, BCL7C, TLCD3A, NFATC2IP, VDAC1, REL, NPIPA6, CSNK1E, MAP4K4, DCTPP1, DROSHA, GDPD3,
CLTB, PALB2, PRR11, PRRG4, CYP51A1, ATP8B1, UBFD1, DENND4C, MSMO1, PRR14, ERI2, LOC127933115, HAUS2, DIP2A, FSCN1, SLC7A5, ANKZF1, CRYBG3
